Set: Procarbazine-54 mg/kg in Water-Rat-Bone marrow-3d
Species: Rattus norvegicus
Database: Enrichr library DrugMatrix
Set type: genes differentially expressed in rat or human cells and tissues after a compound
Resource: https://ntp.niehs.nih.gov/drugmatrix/

Up-regulated or higher (310):
Abcb10 Abcb6 Acp5 Acta2 Aif1 Akr1a1 Alad Alox15 Alox5ap Anapc15 Ap2m1 Apoe ARD1 Arf5 Atic Atp1b3 Atp5f1c Atp5f1d Atp5mc2 Atp5pb Atp6v1c1 Bola3 Brd2 Bri3 Bsg
Btf3 Bud23 C18h18orf32 C1qa C1qb C1qbp C1qc Canx Capg Ccl5 Ccl6 Ccnd2 Ccne1 Cd302 Cd47 Cd63 Cda Cdc42 Cdc42bpa Cdkn1a Ceacam1 Cenpt Ciao2a Ciapin1 Clec4a3
Cndp1 Cnpy3 Coa5 Copb2 Cops9 Copz1 Cotl1 Cox5a Cpne3 Creg1 Ctdsp1 Ctla2a Ctss Ctsz Cuta Cxcl12 Cyb5a Cycs Daam1 Dazap1 Ddx1 Ddx6 Degs1 Dhrs1 Dnase1l3
Dynll1 Eif2s1 Eif2s2 Eif3g Eif4a1 Eif4e2 Eif4ebp1 Emc6 Erp29 Etf1 F5 Farsb Fbxl5 Fcf1 Fcgrt Fcna Fcnb Fermt3 Fntb Fth1 Gabarap Gadd45a Gar1 Gars1 Gata1
Gda Gdi2 Git2 Gpx3 Grpr Gstp1 Guk1 Gypc Hemgn Hipk1 Hmox1 Hopx Hp Hprt1 Hspa5 Hspa8 Hspe1 Iah1 Idh3g Il2 Inpp5f Ipo7 Irf1 Irf5 Isca2
Isyna1 Itgb2 Khk Kif3c Kifc1 Pnp Lamp1 Lamp2 Lamtor1 Lcp1 Ldha Ldhal1 Lgals3bp Lig1 LOC100912041 LOC366772 Lrg1 Lrp1 Lrpap1 Lsp1 Ly86 Lyz2 Manbal Manf Map2k1
Map3k12 Mbd3 Mdc1 Mgst1 Micos10 Mlycd Mrfap1 Mrpl17 Mrpl45 Mrps16 Mrps24 Mrps25 Mrps5 Msrb1 Mxd3 Mybl2 Myh9 Myo1g Ncln Ndufb10 Ndufb8 Ndufs7 Nedd4 Nkg7 Nme2
Npc2 Npm1 Npy Nsun2 Nubp1 Nudt21 Nup37 Nxt1 Orm1 Ostf1 P4hb Pabir1 Pcna Pcyt1a Pfkfb4 Pgam1 Pgk1 Pgls Pilrb2l2 Plac8 Pnrc2 Pole4 Polr2c Polr2i Ppa1
Ppif Ppp1ca Ppp1cc Ppp1r18 Ppp1r9b Ppp2r1b Ppp3ca Prdx1 Prdx4 Prelid1 Prg2 Prkag1 Prph Psma1 Psma4 Psma6 Psmb10 Psmb3 Psmb7 Psmc2 Psmc4 Psmc5 Psmd3 Psmd4 Psme1
Psmg1 Ptpa Ptpn18 Pttg1ip Pycard Rab11a Rab11b Rab5if Rabl6 Rack1 Ramp1 Rasa3 Rexo2 RGD1563521 Rheb Rhog Rnaset2 Rpl10 Rpl10a Rpl12 Rpl6 Rpp30 Rps10 Rps19 Rpsa
RT1-Da RT1-DMa S100a4 Samm50 Scoc Sdf2l1 Sdhb Sec11a Selenop Septin5 Sft2d1 Sh3bgrl3 Shisa5 Slc25a3 Slc48a1 Slc66a2 Slc7a9 Slpi Smad5 Snrpb Snw1 Spc24 Srd5a3 Srgn Srm
Srrm1 Ssna1 Stmp1 Taldo1 Tbc1d2b Tbca Tfdp1 Tk1 Tln1 Tmbim6 Tmem147 Tmem14c Tmem176a Tmpo Tp53 Tpm1 Tpm4 Trappc2l Trim28 Trir Tsc22d1 Tuba1b Tyrobp Ube3c Ubl4a
Ubqln1 Ubqln4 Ucp2 Unc119 Vcam1 Vim Vps29 Vsir Ybx1 Zbtb7a

Down-regulated or lower (290):
Abtb1 Actl6a Acyp1 Adora3 Auh Ahcy Akap12 Akap17a Akt2 Alas2 Ankrd10 Ankrd13c Anp32e Anxa1 Arf4 Arhgap11a Arhgef18 Arl5c Arl6ip5 Arrb2 Atg12 Atosb Atp5f1a Atp6ap2 B3GNT1
Babam2 Bcas2 Blk Bnip3l Bpgm Brd7 Bst1 Btg2 Bud31 Bzw2 Ca2 Carhsp1 Ccni Ccnl1 Cd2bp2 Cd37 Cd40 Cdc50a Cdc5l Cdip1 Cdk1 Cdk11bl1 Cdkn2c Cdr2 Cdv3l1
Cfl1 Cggbp1 Chmp5 Churc1 Cic Cks2 Clk4 Cltc Cnot10 Cnp Cnppd1 Commd8 Cops2 Cops4 Cops6 Cox7b Csde1 Ctbp1 Cxxc5 Ddx54 Dhx38 Dlgap5 Dnajc9 Dnmt1 Dusp7
Dync1i2 Ebf1 Eif3h Eif4e Eri1 Fam117a Fam76a Fbxo11 Fem1b Fmnl3 Fundc1 Gbe1 Glcci1 Gle1 Glod5 Glul Gmfg Gpbp1 Gpcpd1 Gpsm3 Gripap1 H1f0 Haus4 Hbs1l Hck
HIAT1 Hip1r Hk1 Hmbs Hmga2 Hmgb1 Hmgn1 Hmgn3 Hnrnpf Hnrnpk Hnrnpm Hp1bp3 Hrg Hypk Imp4 Ip6k1 Itpa Jchain Kel Kmt2c Krcc1 Lig4 LOC120102456 LOC685548 Lsm14a
Lsm5 Ltap1 Lyl1 Macroh2a1 Med24 Memo1 Mgat3 Mier1 Minpp1 Mki67 Mkrn1 Mmp14 Mogs Mphosph8 Msl1 Msl2 Mthfd2 Myo9b Ncapd2 Ndel1 Nedd4l Nedd8 Nfe2 Cbfb Nid2
Nlgn2 Nptxr Numa1 Nup107 Nup210 Nup88 Nup93 Pacc1 Pan3 Park7 Pcbp1 Pdlim1 Pecr Phb2 Phf2 Pkib Pnrc1 Popdc2 Ppp1cb Prpf39 Prr13 Prr14 Psmd2 Psme4 Ptcd3
Ptp4a3 Ptpn11 Ptpn6 Pts Racgap1 Ran Rassf5 Rbbp6 Rbbp7 Rbm10 Rbm25 Rbm39 Rbm8a Rere Rfc1 Rfx1 RGD1561181 RGD1564906 Rnf10 Rnpc3 Rpia Rpl29 Rpl32 Rpl39 Rps11
Rps15 Rps17 Rps20 Rps3a Rps6 Rps8 Rsad2 Rsbn1 S100a9 Sdcbp Selenof Selenoh Serbp1 Serp1 Sf3b2 Sfpq Sit1 Skap2 Slc30a9 Snrpel1 Snx2 Son Spop Sptbn1 Srsf5
Ss18 St3gal5 St3gal6 Stard7 Stk38 Stmn1 Stradb Sugp2 Syk Syvn1 Tacr1 Tardbp Tbce Tcp1 Tcp11l2 Tdrd7 Tfam Tfrc Timm13 Tjap1 Tlnrd1 Tmcc2 Tmed9 Tmem183a Tmem256
Tmod1 Top1 Topbp1 Tor1b Tpt1 Trappc13 Trappc2 Trim5 Tspan3 Tubb5 Txnip Uba2 Ube2b Ube2j2 Ube2r2 Ubl3 Uhrf2 Upf3b Uqcrh Urod Usp33 Usp7 Vdac2 Vdac3 Vps51
Wapl Wbp2 Wdr1 Wdr13 Xpo1 Xpo7 Ybx3 Ypel3 Ypel4 Ywhah Zc3h15-ps3 Zfand6 Zfc3h1 Zfp36l1 Zfp36l2
